Set: BRD-A03816571_CP 55,940_MCF7_24.0_h_10.0_um
Species: Homo sapiens
Database: Harmonizome dataset LINCS L1000 CMAP Signatures of Differentially Expressed Genes for Small Molecules
Set type: small molecule perturbation
Association: gene-small molecule associations by differential expression of gene following small molecule perturbation
Measurement: gene expression by L1000 assay

Increased expression (21):
- 1060P11.3
- ACSL3 (acyl-CoA synthetase long chain family member 3)
- ASS1 (argininosuccinate synthase 1)
- CD9 (CD9 molecule)
- DDIT4 (DNA damage inducible transcript 4)
- DUSP4 (dual specificity phosphatase 4)
- GAA (alpha glucosidase)
- HMOX1 (heme oxygenase 1)
- IFITM1 (interferon induced transmembrane protein 1)
- IGF2BP3 (insulin like growth factor 2 mRNA binding protein 3)
- IGFBP4 (insulin like growth factor binding protein 4)
- MATN2 (matrilin 2)
- PLAU (plasminogen activator, urokinase)
- PLPP3 (phospholipid phosphatase 3)
- PSPH (phosphoserine phosphatase)
- RAP1GAP (RAP1 GTPase activating protein)
- S100P (S100 calcium binding protein P)
- SCG5 (secretogranin V)
- SEL1L3 (SEL1L family member 3)
- SMAD3 (SMAD family member 3)
- ZFP36L1 (ZFP36 like 1 zinc finger CCCH-type)

Decreased expression (10):
ADAMTS1, BCLAF1, CDC20, CDKN2A, FEN1, PPIF, RAD51C, SDC2, STIP1, TUSC3
